# Supplemental, PMC5422975 (Tablesupplemental)

Organism: Homo sapiens
Source: Enrichr library Table Mining of CRISPR Studies
Set type: hits from tables of published CRISPR screens

Genes (277):
SPAG9, ANPEP, ACAT1, MLC1, RPE, SMF, BDM, IMPA1, TYRP1, ASPA, MEP1A, WNK3, LARS1, SERPINF2, SMG, DEDD, ALKBH1, MSRB2, SDHC, TRA-TGC7-1, GCAT, TRG, GLK, GGT, ARSB,
PURA, PPID, HYPF, NTRK1, CSTA, RBM14, DDX18, TRAC, EDA, EPHA3, CRP, SETD2, FLII, NAGK, NAPB, IREB2, XK, GMDS, LRRC32, GLCE, HEMK2, RBFA, FAU, GLI3, FUOM,
CUTC, ACO1, LPP, TPO, SERPINA1, BEX3, HYI, AIS, PTA, ADA, PEPB, EEFSEC, ABCC1, CABS1, PSD, RAD51D, PARC, UBR5, DNAJB6, CTA, SSB, ZBTB25, GLTP, FPR1, GPR162,
F8, TRERF1, STRADB, NAPG, SAA4, CAVIN4, SDHD, CFB, PAQR7, POLA1, RTCA, PAFAH1B1, COL8A2, MPL, DERA, CUTA, CXCL13, PPIA, ACP4, YBX1, RELA, STX1B, FICD, DCD, ESPN,
MAEA, LDHA, MAGEA3, AIDA, RTCB, NUDC, LRP, ASNS, ADK, GPT, SPEG, POLB, PRPF40B, PROC, AFP, CLPB, LIPB, RIDA, GLUL, PPRC1, PROS1, CNDP2, LIPA, SGSH, CSA,
AASDHPPT, PEPE, ARAF, GCL, THRB, CLPX, THRA, ALX, HPT, UPP, RAD51, BAX, CASD1, EQTN, AR, FBP1, PRPF40A, SOX3, CTTNBP2, AMN, PEPD, SLC26A2, SERS, BACE2, GRHPR,
FES, HCP, STX1A, SERPINA2, DGKA, TSNAX, FADD, CIB, HCR, GNAS, TGT, PTH, SH2D2A, TRIM54, LDAH, ATIC, STX8, CRL, KDM3A, MTR, PURB, BCR, UTP25, CCL7, CTSH,
NDK, DLD, SDHA, TDH, HDAC9, ARSC2, CLPP, CDD, NFS1, OGG1, TRIM25, RPSA, VPS13A, TFPI, PTDSS1, RBKS, IMMT, NAA10, RPIA, RARA, MCHR2, MSRA, SRA, TREH, FDX1,
YBEY, CXCL9, ASPS, CIA, UNG, IAP, MRPL36, CXCL1, LHR, IRAP, STX2, CYBB, PTK2, GALM, YBX3, KLK4, TBX22, NFIC, DOCK3, EDC3, PPP4C, DUT, ENAH, PCDH8, ALLC,
OPN1SW, ALDH7A1, GSS, CLINT1, PRKG1, ARHGEF7, FBN2, PDHX, SDHB, ACS, ADAM2, GRPEL1, UGD, ATP5IF1, NAGS, ISCU, MAPK8IP3, MCAT, SLC45A2, B3GALNT1, OGT, AMPH, ACP3, NADK, CLPS,
ARNT, HSCB, TXNIP, LINC01554, RIT1, ALR, ACACB, GTF2H5, PDXK, METTL2B, PITPNM1, PPIC, ESPL1, FRZB, CRPPA, FXN, CRA, PNP, PPIB, CBL, AHR, SLC19A2, RIT2, MAK, GALK1,
ADAM1A, DSCR4

Study: PMC5422975
